# Genes Down-Regulated In Brain Vs Spinal Cord Derived OPCs PMID30078729

Organism: Mus musculus
Source: Enrichr library HDSigDB Mouse 2021
Set type: gene signatures collected for Huntington's disease research
Resource: https://www.hdinhd.org/

Genes (501):
A2m, Aatk, Abca2, Abcc4, Ablim2, Ackr4, Acsl1, Acta2, Adam12, Adamts16, Adamts4, Adamtsl1, Adamtsl2, Adamtsl4, Adamtsl5, Adap1, Adcy7, Adcy8, Adgrd1, Adra1b, Adra1d, Adra2b, Agps, Ajap1, Aldh1a2,
Aldh1a3, Alk, Angpt4, Ankrd33b, Arg1, Arhgef19, Arhgef37, Artn, Asb18, Asb2, Aspa, Atp13a5, Atp2a1, Atp2a3, Atp8b1, B3galt5, B3gnt6, Bace2, Barhl1, Bdkrb1, Bdnf, Bean1, Bmf, Bmp2, Bmp3,
Btbd16, C1qc, C1ql2, C1qtnf3, Cabp7, Cacna1a, Cacna2d3, Capn5, Card19, Carns1, Casp12, Casz1, Cbln1, Ccdc187, Ccl11, Ccn4, Cd200r3, Cd83, Cdc42ep2, Cdh18, Cdh8, Cdkn1c, Cdkn2a, Cel, Chodl,
Chrm2, Chrna5, Chst8, Cilp, Cilp2, Cldn1, Cldn11, Cldn14, Cldn19, Clrn1, Cnksr3, Cnp, Cntn3, Cntn4, Col14a1, Col15a1, Col27a1, Col2a1, Col4a3, Col6a5, Col8a1, Col8a2, Col9a1, Colec11, Colgalt2,
Corin, Coro2b, Cpa2, Cpm, Cpne8, Cpox, Crispld2, Crtac1, Cryab, Csgalnact1, Ctnna3, Cxcl16, Cyp27a1, Cyp2s1, Daam2, Dbx2, Dchs2, Ddit4l, Deptor, Des, Dgkb, Dhrs3, Dlk1, Dlk2, Dnah17,
Dock8, Dpep1, Dpt, Dpysl4, Dusp15, Ebf1, Ebf2, Ebf3, Efna3, Ehhadh, Ell2, Emcn, Enc1, Epha1, Epha10, Epha8, Erbb3, Esm1, Esr1, Esrp1, Esrrb, Etnk2, Evi2a, Extl1, Fam89a,
Fbln2, Fbxo32, Fer1l6, Fgf1, Fgf10, Fgf5, Fgfr2, Fhdc1, Fhl2, Fhl3, Fignl2, Flt3, Foxb1, Foxd3, Foxf1, Foxl1, Frmd4b, Gab3, Galntl6, Gamt, Gas7, Gbx1, Gbx2, Gfra3, Ggct,
Gja3, Gjc2, Gjc3, Gli1, Glis1, Glra1, Gnat1, Gpat3, Gpc3, Gpr176, Gpr22, Gpr37, Gpr62, Greb1l, Grem2, Gsn, Hapln2, Hapln4, Hck, Hhip, Hmcn2, Hopx, Hotair, Hotairm1, Hoxa1,
Hoxa10, Hoxa13, Hoxa2, Hoxa3, Hoxa4, Hoxa5, Hoxa6, Hoxa7, Hoxb13, Hoxb2, Hoxb3, Hoxb4, Hoxb5, Hoxb6, Hoxb7, Hoxb8, Hoxb9, Hoxc10, Hoxc11, Hoxc12, Hoxc13, Hoxc4, Hoxc5, Hoxc6, Hoxc8,
Hoxc9, Hoxd1, Hoxd10, Hoxd11, Hoxd3, Hoxd4, Hoxd8, Hoxd9, Hs3st3b1, Hs3st5, Hsd11b2, Hspa1a, Htr7, Igfbp5, Igfbp7, Igsf3, Il12rb1, Il15ra, Il17rb, Il23a, Il5, Inf2, Insc, Irx2, Irx3,
Irx5, Isl2, Ism1, Itga9, Itgad, Itgb4, Itgbl1, Itih3, Jakmip3, Jph2, Kcna4, Kcnab1, Kcne4, Kcnj12, Kcnj2, Kcnj8, Kcnk13, Kcnk3, Kcnmb2, Kif6, Kirrel2, Klf5, Klhl1, Klhl14, Klk1b3,
Kndc1, Lamp5, Lbx1, Ldlrap1, Lgi3, Lgr5, Lhx1, Lhx3, Lhx4, Lin28b, Lingo1, Lingo2, Lmo2, Lrmda, Lrrc38, Lsp1, Ly6g6d, Mab21l2, Mal, Matn1, Mbl2, Mc2r, Mctp2, Meis1, Meox1,
Meox2, Mfap5, Mgp, Minar1, Mir665, Misp3, Mpz, Mtnr1a, Mtus1, Mybpc1, Myo1d, Myo1e, Myo5c, Myocd, Myom2, Myrf, Myrip, Ndrg1, Nefh, Nefl, Nell1, Nfasc, Ngfr, Ninj1, Nipal1,
Nipal4, Nkx6-1, Nkx6-2, Nlrp5, Nod1, Nod2, Notum, Npbwr1, Nphs1, Nptx1, Ntrk1, Onecut2, Opalin, Otp, P2ry14, Pabpc1l, Padi2, Pappa, Paqr6, Parvb, Pax2, Pax3, Pax5, Pax8, Pax9,
Pde8b, Pdgfb, Pdgfrl, Pdlim2, Pdlim3, Penk, Pex5l, Pi15, Pi16, Piezo2, Pkd2l1, Plag1, Plch2, Plekha1, Plekhg1, Plekhg3, Plekhh1, Plk3, Plp1, Plxdc1, Podn, Polr2d, Pou4f1, Pou4f2, Ppp1r14a,
Ppp1r17, Ppp2r2c, Prdm13, Prickle1, Prima1, Proser2, Prph, Prr5l, Ptch1, Ptger4, Ptgfrn, Ptprb, Rab37, Ramp3, Rasa4, Rbks, Ret, Rftn1, Rgmb, Rgs5, Rhoj, Rit2, Rnf220, Runx2, S1pr5,
Sack1f, Scn10a, Scube1, Scube3, Scx, Sec14l1, Sec16b, Sec31b, Sema3c, Sema3e, Sema4d, Septin4, Shisal2b, Skap1, Skap2, Skor1, Skor2, Slc18a3, Slc22a3, Slc30a3, Slc35d3, Slc35f4, Slc45a3, Slc5a11, Slc6a2,
Slc6a9, Slco2b1, Slit1, Smco3, Smim1, Smoc2, Sncg, Snx15, Sp7, Spock3, Sptb, Ssh3, Stac, Stac2, Sycp2, Syne3, Synj2, Synm, Syt2, Sytl2, Sytl4, Tac1, Tafa1, Tbx2, Tbx3,
Tcea3, Tcerg1l, Tcf15, Tenm3, Tenm4, Tent5a, Tex52, Tgfbi, Thsd4, Thsd7a, Thy1, Tll2, Tlx3, Tmc3, Tmeff2, Tmem117, Tmem132e, Tmem141, Tmem151a, Tmem163, Tmem182, Tmem255a, Tmem268, Tmem63a, Tmie,
Tmod1, Tmtc1, Tnmd, Tnni1, Tnxb, Tpd52, Tppp, Tppp3, Tprn, Traf3ip2, Trim36, Tspan17, Tspan2, Ttc6, Tunar, Ubap1l, Unc5b, Uncx, Vsir, Vsx2, Wnt3, Wnt6, Ypel2, Zbtb7b, Zmynd15,
Zpld1

Study: PMID:30078729
